Set: DDIT3 KNOCKOUT TREATED WITH 2 UGML TUNICAMYCIN FOR 4 HOURS MOUSE GSE2082 CREEDSID GENE 1387
Species: Mus musculus
Database: Enrichr library TF Perturbations Followed by Expression
Study: GSE2082
Set type: genes differentially expressed after knockdown, knockout, mutation or overexpression of the named gene
Resource: http://www.ncbi.nlm.nih.gov/geo/

Up-regulated or higher (272):
Fbn1, Pkd2, Esd, Snx3, Actg2, Ptov1, Klf10, Basp1, Tgfb1, Vps28, Cdkn1a, Pgm2, Asns, B2m, Rbp1, Ccn1, Septin2, Vegfa, Rasl11b, Sphk1, Zwint, Actg1, Atp6v0b, Anxa5, Serpinh1,
Lamp1, Cd200, Cdkn2b, Rps24, Map6, Kdelr3, Tgfb1i1, Ifi30, Cx3cl1, Pck2, Lox, Timp1, Cox5b, Bcap31, Atp6v1d, Extl3, Tagln, Fscn1, Tpm4, Pdia5, Ccnd3, Arf5, Cavin1, Rnf181, Klf6,
Col15a1, Spp1, Rps19, Tspo, Gpx3, Cyb5r3, Akr1a1, Tsc22d1, Lrrc59, Adprh, Atp5f1a, Strap, Mmp14, Psmd8, Cd63, Tpt1, Phlda3, Ilk, Anxa8, Mbnl1, Col4a2, Arpc4, Gsto1, Itgb5, C1qtnf3,
Itm2c, Bri3, Tpp1, Slc7a3, Msmo1, Ppp4c, Rflnb, Acot7, Tmem119, Praf2, Tuba1a, Polr2k, Has2, Inpp5a, Txndc5, Krtcap2, Gdi2, Dnaaf10, Clptm1, Plk2, Tnc, Napa, Actn1, Mprip, Plin2, Hcfc1r1,
Tmsb4x, Rps15a, Ppp2r1a, Tbrg1, Serpinf1, Ptms, Wdr1, Cd81, Tagln2, Ndufs5, Snai1, Hspa8, Ndufa9, Atp6v0d1, H19, Csrp1, Arf4, Sparc, Rac1, Ltbp2, Atp6v1g1, Junb, Copb2, Ctsc, Maged1,
Ifitm3, Ddb1, Pcolce, Igf2, Psmb3, Emp1, Serpinb2, Gadd45g, Egr2, Rhob, Psmd6, Flnb, Gstp1, Gng5, Crlf1, Shisa5, Marcksl1, Mgll, Fkbp10, Gnas, Glo1, Cstb, Surf4, Esyt1, Slc35b2,
Slc20a1, Scamp3, Dap, H1f2, Grina, Ldlr, Wsb2, Abcg2, Tubb3, Mfge8, Tfpi2, Tuba1b, Tcn2, Ube2m, Tradd, F3, Ltbp1, Col5a1, Ifrd1, Cfl1, Ptgs2, Gabarap, Ckb, Elob, Jup,
P3h4, Fdps, Atf4, Noct, Cnn2, Copa, Egln2, Col3a1, Rab11b, Rnf19b, Rnf10, Lrp10, Acaa2, Nr4a1, Mgp, Lasp1, Cnn3, Col8a1, Zfpm1, Csnk1g2, Coro1c, Fads1, Znhit1, Gars1, Naxe,
Thbs1, Nrep, Tubb2a, Rnf149, Myadm, Col4a1, Mcrip1, Hmgcs1, Bmp1, Errfi1, Ndufa11, Rps5, Ak1, Cnn1, Eng, Tkt, Rabac1, Akt1s1, Znrd2, Dynll1, Xbp1, Bhlhe40, Akap12, Tmed10, Sri,
Cyba, Tmem14c, Taf10, Yipf3, Hmga2, Atp6v0c, Eif3k, Jund, Clic1, Tpm1, Itga5, Ndufv1, Gaa, Ywhaz, S100a11, Fstl1, Hbegf, Ctsd, Prss23, Csrp2, Ier2, Gcsh, Gmppb, Tgfb3, Snd1,
Mdm2, Atp6v0e, Mtpn, Cript, Capns1, Arhgdia, Tm9sf2, Postn, Eef2, Slc7a5, Plp2, F2r, Rpl3, Yipf4, Ccn2, Mtch1, Rps6, Uchl1, Tom1, Rras, Mtch2

Down-regulated or lower (292):
Aars1, Abcf1, Acta1, Akirin2, Anln, Anp32b, Anxa1, Anxa6, Arglu1, Arhgdib, Arih1, Arl6ip1, Atf1, Atf5, Atp5f1c, Atp5if1, B4galt1, Bmi1, Bpgm, Brd4, Brox, Bsg, Cask, Cavin2, Ccdc186,
Ccl2, Ccl7, Ccn4, Ccn5, Ccnb1, Ccnb2, Ccnd2, Cct7, Cdc20, Cdr2l, Cebpz, Ch25h, Chchd10, Chd1, Chd4, Cks1b, Clta, Cnbp, Col6a1, Col6a2, Col6a3, Cox6c, Cox7c, Cpe, Crabp1,
Creld2, Csf1, Csnk1a1, Ctps1, Ctsl, Cxcl1, Cxcl5, Cyb5a, Cyb5r1, Ddit3, Ddx17, Ddx21, Dnajb9, Dnajc8, Dnttip2, Dstn, Eif1, Eif2s1, Eif3d, Eif3g, Eif4a2, Eif5, Emp2, Erh, Ero1a,
Ets2, Ewsr1, Fam13b, Fbl, Fbln2, Fgf7, Fth1, Gadd45a, Gar1, Gas5, Gja1, Gjb2, Glce, Glrx, Glrx3, Gnai3, Gnpnat1, Gps1, Gspt1, Gtpbp4, H2ax, Hdgf, Higd2a, Hk1, Hnrnpa2b1,
Hnrnph1, Hsp90aa1, Hsp90b1, Hspa5, Hspa9, Hspd1, Hsph1, Htra1, Id2, Ier3, Imp3, Il1rl1, Inhba, Itm2b, Jtb, Laptm4a, Lclat1, Ldha, Lgals3, Lims1, Lmo7, Lpp, Lsm14a, Lsm7, Mad2l1,
Mak16, Man2a1, Manf, Meg3, Mia2, Mmp12, Mmp13, Mmp3, Mrfap1, Mrpl18, MT2A, Psap, Naca, Nckap1, Ndufa5, Ndufc1, Nfe2l1, Nfe2l2, Nfkb1, Nhp2, Myc, Nop10, Nop16, Nop58, Npm1,
Nucleolin, Id3, Osmr, Otud4, Pabpc1, Pdha1, Pdia4, Pfdn2, Pigq, Plac8, Polr2l, Polr2m, Ppia, Ppid, Ppp1r14b, Ppp1r15a, Pptc7, Prc1, Prdx1, Prnp, Cap1, Psma2, Psma6, Psmc6, Psmd5,
Ptges, Ptma, Ptx3, Pum2, Rab18, Rabggtb, Rack1, Rad23b, Ran, Ranbp1, Rasa1, Rbbp7, Cck, Rock2, Rpl13a, Rpl18, Rpl21, Rpl22l1, Rpl27a, Rpl28, Rpl34, Rpl36, Rpl37, Rpl41, Rpl5,
Rpl6, Rpl7a, Rpl8, Rplp1, Rps17, Rps2, Rps23, Rps27a, Rraga, Rrbp1, Rrs1, Rsrp1, S100a4, SAA3P, Saraf, Sars1, Sat1, Sdhd, Sec61b, Sel1l, Selenot, Serpine1, Skp1, Slc12a2, Slc25a39,
Slc3a2, Slmap, Smc2, Smc4, Snai2, Snhg1, Snhg5, Snrpb, Snrpd2, Snrpd3, Snrpe, Snx9, Sod3, Sqstm1, Srsf11, Srsf2, Srsf5, Srsf6, Stam, Stbd1, Sumo1, Surf2, Tab2, Taf1d, Tars1,
Tbc1d15, Tcea1, Tcf12, Tgif1, Thbs2, Timm13, Timm17a, Tmed9, Tmem123, Tmem176b, Tmod3, Tmsb10, Tnfrsf11b, Tomm5, Tomm70a, Top1, Tpi1, Tra2b, Trib3, Trnt1, Tspan31, Tspan4, Tsr1, Twist2, Txnrd1,
U2af1, Uba2, Ubb, Ube2s, Uck2, Ugt1a10, Uqcr11, Uso1, Utp4, Vcan, Vcp, Vmp1, Wdr77, Xpot, Ybx3, Zmat3, Zranb2
